Gene set: CARD14
Species: Homo sapiens
Database: Harmonizome dataset LINCS L1000 CMAP CRISPR Knockout Consensus Signatures
Description: caspase recruitment domain family, member 14. This gene encodes a caspase recruitment domain-containing protein that is a member of the membrane-associated guanylate kinase (MAGUK) family of proteins. Members of this protein family are scaffold proteins that are involved in a diverse array of cellular processes including cellular adhesion, signal transduction and cell polarity control. This protein has been shown to specifically interact with BCL10, a protein known to function as a positive regulator of cell apoptosis and NF-kappaB activation. Alternate splicing results in multiple transcript variants. [provided by RefSeq, Apr 2012] (NCBI Entrez Gene Database, 79092)
Link: https://ncbi.nlm.nih.gov/gene/79092
Set type: gene perturbation
Association: gene-gene associations by differential expression of gene A following perturbation of gene B
Measurement: gene expression by L1000 assay

Increased expression (250):
BMP4, HS2ST1, HERPUD1, LCN2, TMEM158, GPM6B, GNAS, NR2F1, FOLR1, PITX3, CXADR, HBB, PRKACB, EVI2A, SLC39A8, SGCE, HBD, SRPX, PROM1, CEMIP, NMU, RPA3, PRKD3, SCG5, ANXA1,
SKAP2, MLF1, ALCAM, KLK6, COL10A1, HTRA1, LCP1, DEFB1, WASHC4, CHI3L1, BTG3, MAL, SORL1, HIGD1A, SERPINE2, GABRP, LTF, DCN, EPCAM, OAT, GGH, KRT19, PLPPR1, FEZ1, CHST15,
FRZB, DNAJC6, FDX1, DUSP2, GCA, PDIA3, GALNT1, PLBD1, KLK8, LMO2, CDC42, CNIH1, MDFIC, EGR2, PPP3CA, BPHL, LRRC8D, CPE, COBLL1, THBS2, FAIM, PDGFRA, EPYC, TFDP1, VTCN1,
ADH1B, TACSTD2, DDX11, FABP5, ODC1, FAM171A1, CLDN3, RTN1, DNAJB9, REEP5, SCRG1, THBS1, SCNN1A, ARHGAP15, SPP1, COL11A1, PPP2R3C, OSBPL8, CYCS, EAPP, MICB, COX5A, KLRB1, CAMP, SKIC8,
PTGER2, QPCT, DNAJC12, DEFA4, GLIPR1, PLEKHF2, B3GNT2, TM4SF1, SC5D, POLE2, MAT2B, AHR, MUC16, ATP6V0A4, CDH6, AK4, ELF5, GPX7, KLK10, CD48, RAB4A, FASTKD3, TXNDC9, GTF2B, VCAN,
MSLN, NELL2, SLC25A15, HACD2, SKP1, PDGFC, ALOX5, CSRP3, HLTF, PID1, TMT1A, SEL1L, MT1HL1, PCP4, EHF, ID3, MRPL13, ADD3, MGAT2, ST6GAL1, CYTIP, CEACAM8, RNF130, CFI, HPRT1,
DPYD, SLPI, GRB7, MT1F, ZNF329, KCTD12, ELF3, TSPAN6, CLDN10, ERP44, ARNT2, SLC31A1, LYPLA1, GEMIN2, RGS4, ADO, TSC22D1, ALG5, GOLT1B, GPM6A, CHAC1, TMED5, P3H4, PECR, CST1,
PRPF4, SPTSSA, CDKN3, RCN2, SNRPG, SLC12A1, CALB1, PBLD, UXS1, CYP27B1, PRSS21, BPI, ASF1A, PHLDA1, PDCD4, UCHL3, SYT1, PSMG1, DHRS2, CCDC47, ADK, MT2A, EIF5, ATP5MG, ECM2,
HSPA13, GREM1, USP1, TMEM50B, PITX1, COMMD8, NDN, CGRRF1, GATM, CFAP20, CLGN, SLIRP, TOB1, SDHD, CLC, RAD23B, DAXX, LSM6, LPAR6, MAN1A1, TTC19, LAMTOR3, SLC35A3, ALDH1A3, CLMN,
SOX10, PPA1, EFCAB11, DMAC2L, C7, PHF20, SNX10, PPID, ATP6V1H, CYP1B1, CTBS, ZMAT3, HSD11B2, RAD54B, CLIC5, ANP32B, RRAS2, IRAK3, ELOC, PUS3, AASDHPPT, MORF4L1, ARID4A, SGPP1, PSME1

Decreased expression (249):
FIS1, MYBPC1, FBN2, XIC, TTN, ENPP2, TFF3, HSPB8, PGGHG, MBOAT7, MYL2, KLHL41, ACTA1, AKR1B10, TNNC1, TNNI2, MYL1, HSPB1, DMPK, TNNC2, TPM3, FHL1, DAPK1, ACADVL, CDK5RAP3,
CKM, MYBPC2, PNISR, MTCL1, XPO7, TBX3, DES, GNA11, TFF1, MYOZ2, TNNT1, PAN2, THBS4, ARID1A, MTUS1, C1QA, IL32, ENTREP1, GOLGA8A, MKNK1, TNNI1, LUC7L3, CAV1, SRC, TPM2,
PBX3, CASQ2, KRT16, MYH2, AMDHD2, NDRG1, SPRR1B, MAST4, HSPB3, CST3, ATP2A1, STC1, RTN2, DST, RABEP2, SETBP1, MLPH, TTC39A, MYOT, SEMA6A, RUFY2, MUC5B, OPHN1, BMP2, KRT6A,
TNNT3, PDLIM5, SMPX, CUX1, KRT17, SFN, ACTC1, FSTL1, CAPRIN2, ACTN4, COL1A2, LPCAT1, MYH3, SNRNP70, PILRB, TCF4, ALDH1A1, EEF1A2, KIAA0930, UBR4, ACTN2, LGALS4, FASN, SLN, NISCH,
SERPINB6, SCD5, MYL11, IL11RA, YBX3, TIMM22, RPL10, MEG3, SMARCC2, IGF2R, CAPN6, RUFY3, ENO2, MINK1, MMP1, TNS1, COL4A2, MYL3, COXFA4L2, ITPR3, CXCL13, MYOF, SULT1C2, EPB41L3, TYMP,
PXDN, MYL6B, PKP1, NUCB1, EFHD2, MGLL, PLA2G2A, DNAJB2, PLEKHA5, VAMP1, STX16, TP63, TACC2, ARGLU1, NKG7, RGS5, LIMCH1, PYCARD, CA3, CLIC3, MB, PLA2G4C, PBXIP1, CALCOCO1, DIO2,
LYPD3, RFTN1, CDC42BPB, TCAP, TCIM, ABCC10, ATP2A2, COL15A1, EIF4G3, NME3, MEF2C, SLIT2, CDK18, ABCC1, CCDC86, LDB3, MAP7, NOTCH3, PSG5, SPON2, COL21A1, PTGS2, CGA, AK1, PKD1P1,
RNPEP, SPRED2, NKTR, NOTCH2NLA, PTHLH, MTMR11, KRT14, U2AF2, MYOM1, VWF, SLC39A6, EVA1B, COX6A2, RABAC1, FXR1, MLXIP, SERPINB3, PHIP, CENPT, CTSZ, LONP1, PDLIM1, CCNL2, NPIPA1, CLCA2,
SETD5, TLK2, RAB38, STAT6, KDM7A, ABCA2, AMPD1, DYNC1LI2, HPGD, PYGM, TLE5, SLC2A6, NFATC3, EZR, CYTH1, NFE2L1, SPSB3, CARD10, DKFZP586I1420, LYZ, OGT, DEPP1, LUC7L, MVP, STK25,
IGFBP4, SIK1, HOOK2, OFD1, LRP4, AKT1, HSPB7, TRRAP, DLX5, VEGFA, FAM50A, TMEM164, CSNK1G2, MMP3, MAPKAPK2, AGRN, MYH7, RUBCN, PFKM, FOXE1, KLF4, TRIP6, POLR2E, SNX7
